Organism: Homo sapiens
Source: Harmonizome dataset Carcinogenome Chemical Perturbation Carcinogenicity Signatures
Set type: small molecule perturbation
Association: gene-small molecule perturbation associations by differential expression of gene following small molecule perturbation
Measurement: gene expression by L1000 assay

Increased expression (153):
HMOX1, TXNRD1, MTHFD2, PCK2, CTSL, ASNS, PHGDH, PSAT1, GARS1, TCFL5, ID2, TOMM34, CHAC1, POLD4, PYCR1, DCUN1D4, SLC7A11, RPL39L, CDCA4, EIF4EBP1, TRIB3, AARS1, STK10, SLC37A4, GCLM,
XPOT, SQSTM1, KLHL21, UGDH, C2CD2, GLRX, STX1A, IL1B, ST3GAL5, SH2D2A, SNAP25, NFKBIE, UBQLN2, VSIG2, YARS1, CARS1, FKBP14, TBPL1, SHMT2, PPOX, SLC3A2, ARHGEF2, TBXT, KLF10, MRPL30,
CXCL2, FHL2, TWF2, EGR1, STAT4, RHOF, ITGAX, SLC43A1, GRB10, MAMLD1, SARS1, PMAIP1, ABI2, ZMIZ1, ANO1, FOS, ADGRE5, PRSS58, WIF1, E2F2, PSTPIP1, INHBE, ACAN, CDK5RAP2, MARS1,
ANKRD11, IER3, CCR7, ABCG1, PRB3, FIP1L1, GPER1, NQO1, AGA, THAP3, EGR3, P3H1, SGSH, TRIB1, SH2B3, ECI1, GTPBP2, GALE, SCRG1, YIPF3, SIL1, G0S2, GNAI1, NME3, TMEM165,
MLLT11, ETFB, CEP85, KIF21B, EDEM1, SBDS, ETV5, MAFG, LOC124907782, GPR171, TCIRG1, CHIC2, MAP4K4, DNAJA4, SCG5, DUSP4, NUCB2, EHBP1L1, PNKP, PRB4, SIRPG, PCSK1, GMIP, DRD5, ATF4,
LCN1, SERPINE1, WDR91, NECAB2, GPC1, PRRG1, NDE1, PPIE, MZT2B, GOLT1A, LPAR2, SLC1A5, SERPINA4, ITGA5, PPIF, CADM1, LOC128125814, DUSP2, PID1, GRK6, FCMR, APPL2, STAMBP, ECH1, NAB2,
MXD3, NFE2, NUDT11

Decreased expression (143):
MSMO1, HMGCS1, PSMB8, PCNA, ADRB2, ZDHHC6, HMGCR, FASTKD5, NSDHL, SYNE2, PRR15L, S100A4, IARS2, EIF5, NLRP4, DCK, ANKRD10, SMNDC1, PSMB9, IDI1, C2CD5, NUDT15, TRAPPC3, YME1L1, HEXIM1,
TNIP1, SLC35F2, IL32, PPL, LAP3, ENOPH1, STMN1, AP5M1, RPIA, RUSC1, TFCP2L1, CCNB1, TRIM22, PPFIA4, SMG8, S100A8, EXPH5, ALDH7A1, OXSR1, NT5DC2, MAB21L1, IDH3B, SGK1, CNDP2, MTMR4,
PCCB, PPP1R13L, DNM1, KRT4, TRIM37, ANOS1, GPBP1L1, SPRR1B, GINS1, DHCR24, S100A2, PLEKHF2, CDH15, S100A14, BID, CDR2L, TBC1D3G, TMX1, XPO7, KRT31, POMP, TPCN1, MT1X, OXA1L, TYRP1,
NOTCH1, PVALB, ZNF559-ZNF177, NASP, CAPN1, DDX47, SLC18A2, PRRG4, FBXO34, CYP51A1, MTUS1, TSPAN4, MAVS, GPRC5A, LIG4, UTP18, RFC3, ZNF227, INSIG1, SERPINB7, VANGL1, ZWINT, BORA, HSD17B11, NOL8,
LMBR1, IGFBP7, SQLE, YTHDC1, TSC22D3, PSMA3, SPRR1A, ESRP2, HSPA8, MYL12B, SLC25A1, FDFT1, LYPD3, PNPLA3, GPATCH1, FAM234B, MCCC2, CDK1, BTN3A2, ZC3H4, COX16, CD47, CDK2, CEBPZ, ZNF574,
IQGAP1, LZTS3, GLUL, KRT6A, MMP7, CCNC, MGAT4A, CLTB, UQCR10, SNRPE, ZNF146, TRIP10, ALKBH1, CCL18, ZNF460, SLC1A3, BICD2, NUDT9

Gene list: CRCGN016_MCF10A.TP53.M_24H:C08
cw-051 perturbation at 24 h in MCF10A.TP53.M (Carcinogenome)
